# LJP006 PC3 24H-radicicol-10

Organism: Homo sapiens
Source: Enrichr library LINCS L1000 Chem Pert
Set type: genes differentially expressed after treatment with a drug or compound
Resource: https://clue.io/

Up-regulated or higher (139):
- ABCB6 (ATP binding cassette subfamily B member 6 (LAN blood group))
- ABHD4 (abhydrolase domain containing 4, N-acyl phospholipase B)
- ADGRG2 (adhesion G protein-coupled receptor G2)
- ADI1 (acireductone dioxygenase 1)
- ADM (adrenomedullin)
- AFF1 (ALF transcription elongation factor 1)
- AKAP8L (A-kinase anchoring protein 8 like)
- AKR1C1 (aldo-keto reductase family 1 member C1)
- AKR1C2 (aldo-keto reductase family 1 member C2)
- AKR1C3 (aldo-keto reductase family 1 member C3)
- ANGPT1 (angiopoietin 1)
- ATF3 (activating transcription factor 3)
- ATF4 (activating transcription factor 4)
- ATP1B1 (ATPase Na+/K+ transporting subunit beta 1)
- ATP6V0E1 (ATPase H+ transporting V0 subunit e1)
- AVPI1 (arginine vasopressin induced 1)
- BAMBI (BMP and activin membrane bound inhibitor)
- BRD2 (bromodomain containing 2)
- BTG3 (BTG anti-proliferation factor 3)
- CADM1 (cell adhesion molecule 1)
- CAST (calpastatin)
- CBR3 (carbonyl reductase 3)
- CD163 (CD163 molecule)
- CD55 (CD55 molecule (Cromer blood group))
- CDK6 (cyclin dependent kinase 6)
- CDKN1A (cyclin dependent kinase inhibitor 1A)
- CEMIP2 (cell migration inducing hyaluronidase 2)
- CES1 (carboxylesterase 1)
- CHI3L2 (chitinase 3 like 2)
- CHMP1B (charged multivesicular body protein 1B)
- CITED2 (Cbp/p300 interacting transactivator with ED-rich tail 2)
- CLDN8 (claudin 8)
- CLU (clusterin)
- COBLL1 (cordon-bleu WH2 repeat protein like 1)
- CRYAB (crystallin alpha B)
- CTNNA1 (catenin alpha 1)
- CTSL (cathepsin L)
- CYBRD1 (cytochrome b reductase 1)
- DDIT3 (DNA damage inducible transcript 3)
- DIAPH1 (diaphanous related formin 1)
- DNAJB1 (DnaJ heat shock protein family (Hsp40) member B1)
- DNAJB2 (DnaJ heat shock protein family (Hsp40) member B2)
- DUSP1 (dual specificity phosphatase 1)
- DUSP14 (dual specificity phosphatase 14)
- DYRK3 (dual specificity tyrosine phosphorylation regulated kinase 3)
- EGF (epidermal growth factor)
- EMX2 (empty spiracles homeobox 2)
- EPHX1 (epoxide hydrolase 1)
- FASTKD5 (FASTK mitochondrial RNA regulator 5)
- FRS2 (fibroblast growth factor receptor substrate 2)
- GABARAPL1 (GABA type A receptor associated protein like 1)
- GCLC (glutamate-cysteine ligase catalytic subunit)
- GLA (galactosidase alpha)
- GLIPR1 (GLI pathogenesis related 1)
- GLUL (glutamate-ammonia ligase)
- GPC3 (glypican 3)
- GSR (glutathione-disulfide reductase)
- HMGCS1 (3-hydroxy-3-methylglutaryl-CoA synthase 1)
- HMOX1 (heme oxygenase 1)
- HOXA1 (homeobox A1)
- HOXA5 (homeobox A5)
- HSPA1A (heat shock protein family A (Hsp70) member 1A)
- HSPA6 (heat shock protein family A (Hsp70) member 6)
- HSPB8 (heat shock protein family B (small) member 8)
- HSPD1 (heat shock protein family D (Hsp60) member 1)
- HYOU1 (hypoxia up-regulated 1)
- ICAM1 (intercellular adhesion molecule 1)
- IGFBP5 (insulin like growth factor binding protein 5)
- IL1R2 (interleukin 1 receptor type 2)
- KDSR (3-ketodihydrosphingosine reductase)
- KLHL21 (kelch like family member 21)
- KLHL24 (kelch like family member 24)
- LBH (LBH regulator of Wnt signaling pathway)
- ME1 (malic enzyme 1)
- MIEF1 (mitochondrial elongation factor 1)
- MIR22HG (MIR22 host gene)
- MLLT11 (MLLT11 transcription factor 7 cofactor)
- MPZL1 (myelin protein zero like 1)
- NCOA3 (nuclear receptor coactivator 3)
- NDRG1 (N-myc downstream regulated 1)
- NEAT1 (nuclear paraspeckle assembly transcript 1)
- NEDD4L (NEDD4 like E3 ubiquitin protein ligase)
- NEFL (neurofilament light chain)
- NEFM (neurofilament medium chain)
- NEU1 (neuraminidase 1)
- NFE2L1 (NFE2 like bZIP transcription factor 1)
- NPC1 (NPC intracellular cholesterol transporter 1)
- NQO1 (NAD(P)H quinone dehydrogenase 1)
- NUPR1 (nuclear protein 1, transcriptional regulator)
- ODC1 (ornithine decarboxylase 1)
- OGA (O-GlcNAcase)
- P3H2 (prolyl 3-hydroxylase 2)
- P4HA2 (prolyl 4-hydroxylase subunit alpha 2)
- PIR (pirin)
- PPP1R15A (protein phosphatase 1 regulatory subunit 15A)
- PROM1 (prominin 1)
- PSAP (prosaposin)
- PTP4A1 (protein tyrosine phosphatase 4A1)
- QPRT (quinolinate phosphoribosyltransferase)
- RAB11FIP2 (RAB11 family interacting protein 2)
- RAPGEF2 (Rap guanine nucleotide exchange factor 2)
- RCN1 (reticulocalbin 1)
- RETREG3 (reticulophagy regulator family member 3)
- RHOB (ras homolog family member B)
- RRAGC (Ras related GTP binding C)
- RRBP1 (ribosome binding protein 1)
- RYBP (RING1 and YY1 binding protein)
- SCGB1D2 (secretoglobin family 1D member 2)
- SCGB2A1 (secretoglobin family 2A member 1)
- SECISBP2L (SECIS binding protein 2 like)
- SELENOP (selenoprotein P)
- SERPINH1 (serpin family H member 1)
- SERTAD2 (SERTA domain containing 2)
- SLC2A1 (solute carrier family 2 member 1)
- SLC2A3 (solute carrier family 2 member 3)
- SLC30A1 (solute carrier family 30 member 1)
- SLC3A2 (solute carrier family 3 member 2)
- SLC7A11 (solute carrier family 7 member 11)
- SLC7A6 (solute carrier family 7 member 6)
- SMIM7 (small integral membrane protein 7)
- SPTLC2 (serine palmitoyltransferase long chain base subunit 2)
- SQSTM1 (sequestosome 1)
- STX3 (syntaxin 3)
- TAGLN (transgelin)
- TALDO1 (transaldolase 1)
- TENT5A (terminal nucleotidyltransferase 5A)
- TESK1 (testis associated actin remodelling kinase 1)
- TMEM268 (transmembrane protein 268)
- TMEM41B (transmembrane protein 41B)
- TPST2 (tyrosylprotein sulfotransferase 2)
- TRAK2 (trafficking kinesin protein 2)
- TRAM1 (translocation associated membrane protein 1)
- TUFT1 (tuftelin 1)
- TXNL4B (thioredoxin like 4B)
- UBXN7 (UBX domain protein 7)
- WIF1 (Wnt inhibitory factor 1)
- ZC3H15 (zinc finger CCCH-type containing 15)
- ZFAND5 (zinc finger AN1-type containing 5)
- ZNF292 (zinc finger protein 292)

Down-regulated or lower (135):
ADIRF, AKAP12, AKR7A2, ALCAM, ALDH1A3, ALDH7A1, ALOX5, AMIGO2, ANO1, AREG, ARHGDIB, ARL4C, C2CD5, C3, CALD1, CCDC85B, CCNE2, CCR2, CDKN2A, CEACAM5, CENPU, CEP15, CETN3, CFH, CHMP4A,
CHRDL1, CILP, CLDN3, CP, CRIP2, CRYBG1, CSTA, CXCL10, CXCL11, DDX60, DHFR, DIP2C, DNMT1, DPYD, DPYSL2, DUSP4, DUSP6, E2F2, E2F5, ELK3, EREG, ESR1, ETV1, F2R, FBN1,
FBP1, FERMT1, FEZ1, FGFBP1, FUT8, GINS1, GINS2, GYG1, HADH, HMGA2, HNMT, IFI16, IFIT1, IFITM1, IFITM3, IGFBP2, IGFBP7, IL1B, INPP4B, INTS3, KCTD12, LIG1, LIPA, LOXL1, LRIG1,
LSM5, MAD2L1, MCF2L, MCM3, MCM6, MCUB, MEIS2, MTHFD1, MYB, MYH10, NIPSNAP2, NR2F1, NREP, NRP1, NT5E, OASL, PBX1, PCGF2, PCK1, PCLAF, PDGFRA, PFKL, PLAT, POLE2, POSTN,
PRKCA, PRSS2, PRSS3, PSIP1, PSMB9, PTGIS, PTPN12, PXDN, PXMP2, RAB31, RBM3, RECQL, S100A4, SAMHD1, SERPINE2, SH3BGRL, SLC37A4, SLC4A4, SORL1, SPDEF, SUCLG2, SULF1, TCFL5, TFDP1, TFPI2,
TGFB1I1, THBS1, TRIB2, TRIM14, TSEN2, TSPAN12, TUBA1A, VCAN, WWTR1, ZCCHC24
